GNPTG
Homo sapiens, CM4AI KOLF21J CRISPRi Gene Perturbation Atlas, Harmonizome

Up-regulated genes (278):
MPPED1, ZNF548, AZIN1, ASB10, PTOV1, C1GALT1C1L, ZNF214, DOCK1, ECM1, ZNF575, RRAD, GJB2, GPNMB, CHST1, CADM4, PCDHA13, LILRB3, AWAT1, ENTPD8, EPHA3, TAS2R41, ZNF519, SEPTIN4, INIP, ASIC2,
APOA5, MSGN1, CFAP54, PSMD3, LGALS7B, TMEM215, TSPAN10, SP7, ZNF648, CREBBP, HARS2, ADAMTSL2, IRF8, SMTNL1, SLC5A9, ZNF317, BTNL9, ATL1, FCER1G, ABCC9, MYOC, TEX53, XKR9, ZCCHC18, FOXD1,
SORBS1, GTF2A1L, KCNE1, SLITRK3, CREBZF, STXBP1, ACAD9, CYP3A43, LTB4R2, GFI1, GRB2, GOLGA8H, SLC6A1, MRPS14, NFE2, PGAP4, ELMO3, TNIP3, PTGDS, PLA2G2C, C4orf54, BAG3, RFTN2, RTL9, COX7B2,
POPDC2, LPAR5, GPR160, DUSP18, NOXA1, DUOX2, FER, OR2AT4, CCNA1, LONRF2, C2orf80, ADAT3, PTK2, CD177, FGD2, SCRT2, TTC9, C1QTNF9B, PRSS21, CCNO, INVS, UBASH3B, LCN12, TCEA3, USP34,
CFAP74, WNT3A, TMEM63B, C6orf118, OR11G2, DIS3L, WASHC4, ANKRA2, NLRP1, RPA4, ZNF658, OPRK1, ABCC6, HMX3, CSMD2, ADAMTS4, FAM240C, CHST5, IDI2, TACSTD2, GLUD2, ZNF248, ISL2, NSRP1, S100A5,
CACNA1F, KRT15, C19orf67, TAF15, FNDC5, RNASE1, ATXN7, FAM186A, LRRC3, SULT1A2, MEIOSIN, SPTBN5, TM4SF20, CFP, FAM167B, TIGD3, LOXL4, WDR93, TMEM201, ASMT, A1CF, FGF17, NOX1, PHOSPHO1, TANC2,
CIMIP5, MYH3, PRG2, EDN1, ARG1, SLFN12L, MUSK, TAS2R13, AXDND1, DHX16, BRINP2, HAO2, ARHGEF35, STEAP4, DUSP29, H2BW1, TMPRSS3, MAGEB1, CPSF4L, RNF38, MAP6D1, STX1B, GNA12, IL22RA1, RAMP3,
FHIP1A, APOA1, SOSTDC1, TNNC1, NYX, SLC1A1, USP15, OPRL1, INSM1, STAR, H2BC21, FBXW10, CRPPA, ZNRF1, WDR87, TSPAN32, CABP4, PTPRH, HLA-DPA1, TSPAN16, TCF24, CNTF, SOX15, MAPK15, SLC25A15,
TBX10, CYSRT1, RALGAPB, RSPH10B2, SAMD15, FGF20, MYH15, SHE, CXCR4, CSF1, PSORS1C1, TGM2, MYL4, ITPKC, ERAP2, SLC30A2, TMEM44, TTLL2, LRMDA, ARFGAP3, FXR1, CFAP161, KCNA2, TMEM132E, SPATA3,
TGM1, MAPRE1, CEP131, BTG4, MINDY4B, RERGL, C8orf89, TM7SF3, TTBK1, CAMK2N2, DDX60, CYP4B1, P2RY2, MMP12, SLAIN1, SPATA7, DUSP8, PRSS41, SLC10A1, LMOD2, PKDREJ, ARID2, EXD1, GOLGA6C, MEGF6,
BORCS7, FAAP24, TUBA3E, DAB2IP, CBLN3, EBI3, RUNDC1, ENTPD2, CXCL14, GPC4, UPF3B, OVCH2, EPM2AIP1, PTPRZ1, ORC2, SYT1, APTX, AQP1, OR14A16, UCP3, LARGE1, ELAC1, CNR2, WIPF2, TMEM40,
HIVEP3, ACBD6, MDP1
